Organism: Homo sapiens
Source: Enrichr library Proteomics Drug Atlas 2023
Set type: proteins whose abundance changes after treatment with a compound
Resource: https://www.nature.com/articles/s41587-022-01539-0

Up-regulated or higher (145):
ABHD17B, ACTN4, AMOT, ANXA6, APBB1, APOO, ATP23, ATP8B3, AXIN1, BCOR, BSPRY, CAV2, CCDC102A, CCDC110, CDK2AP1, CECR2, CEPT1, CERS4, CKM, CLDN3, COMMD5, CREG1, CRIPT, CTDSP1, DCAF10,
DEAF1, DNAH2, E2F2, ENPP5, ERVMER34-1, F8, FAM124A, FAM13A, FBXO41, FBXW7, FLNB, FRMPD3, GJC1, GREB1L, H3-3A, HBA1, HERC3, HEXD, HNRNPU, HPSE, HS6ST1, HSPA8, IER5, IFITM3, IL6ST,
INPP5A, INTU, IRAK2, KIAA0753, KLF2, KLHL17, KLHL21, LANCL3, LINGO1, LRRC7, LTN1, LYST, M6PR, MDP1, MGAT1, MIDN, MIIP, MOSPD3, MSANTD3, MSMO1, MUC16, MYT1, NFE2L1, ORMDL1, OTUD7A,
PET100, PHF1, PIP, PLCL2, PLEKHJ1, PLXNB1, PRDM16, PREX1, PRICKLE3, PTTG1IP, PWWP2B, RAB37, RAB6D, RAD51B, RARA, RASSF7, RBKS, RGN, RGP1, RNF146, ROR1, RPL37, RUFY3, S100A5, SARDH,
SAYSD1, SKIL, SLC11A2, SLC2A3, SLC31A1, SLC5A6, SMIM12, SOX4, SP140, SP140L, SPIRE1, STOML1, TAF4B, TCEA2, TDRD9, TIGD2, TJP1, TMEM120A, TMEM184B, TMEM192, TMEM222, TMEM59, TMPO, TNFRSF1A, TNKS2,
TRO, TSLIG3C, TTC39A, TTYH3, TUBAL3, TUBB4A, UPF3A, USP19, WDR53, ZDHHC8, ZFHX4, ZNF337, ZNF33A, ZNF385B, ZNF394, ZNF436, ZNF449, ZNF624, ZRANB3, ZSWIM9

Down-regulated or lower (150):
- ABCD4 (ATP binding cassette subfamily D member 4)
- ACTBL2 (actin beta like 2)
- AKT1S1 (AKT1 substrate 1)
- ALDH1A3 (aldehyde dehydrogenase 1 family member A3)
- ANKRD16 (ankyrin repeat domain 16)
- AOC1 (amine oxidase copper containing 1)
- ARHGEF19 (Rho guanine nucleotide exchange factor 19)
- AZGP1 (alpha-2-glycoprotein 1, zinc-binding)
- B2M (beta-2-microglobulin)
- BAD (BCL2 associated agonist of cell death)
- BBS9 (Bardet-Biedl syndrome 9)
- BPTF (bromodomain PHD finger transcription factor)
- CBX7 (chromobox 7)
- CCAR2 (cell cycle and apoptosis regulator 2)
- CCDC138 (coiled-coil domain containing 138)
- CCDC82 (coiled-coil domain containing 82)
- CCDC91 (coiled-coil domain containing 91)
- CHSY3 (chondroitin sulfate synthase 3)
- CLN3 (CLN3 lysosomal/endosomal transmembrane protein, battenin)
- CLOCK (clock circadian regulator)
- COL14A1 (collagen type XIV alpha 1 chain)
- DBNL (drebrin like)
- DCDC1 (doublecortin domain containing 1)
- DNAH1 (dynein axonemal heavy chain 1)
- DNAH12 (dynein axonemal heavy chain 12)
- DOCK3 (dedicator of cytokinesis 3)
- DOP1A (DOP1 leucine zipper like protein A)
- DST (dystonin)
- DUSP6 (dual specificity phosphatase 6)
- ELF4 (E74 like ETS transcription factor 4)
- ENO1 (enolase 1)
- EYS (EGF-like photoreceptor maintenance factor)
- FAM222B (family with sequence similarity 222 member B)
- FBXL3 (F-box and leucine rich repeat protein 3)
- FEZ2 (fasciculation and elongation protein zeta 2)
- FKBP1A (FKBP prolyl isomerase 1A)
- FSTL1 (follistatin like 1)
- GMCL2 (germ cell-less 2, spermatogenesis associated)
- GPATCH2L (G-patch domain containing 2 like)
- GPX1 (glutathione peroxidase 1)
- GPX4 (glutathione peroxidase 4)
- GTF3C6 (general transcription factor IIIC subunit 6)
- HOXB4 (homeobox B4)
- HSPA1L (heat shock protein family A (Hsp70) member 1 like)
- ICA1 (islet cell autoantigen 1)
- ICOSLG (inducible T cell costimulator ligand)
- IER2 (immediate early response 2)
- IGF1R (insulin like growth factor 1 receptor)
- IGFN1 (immunoglobulin like and fibronectin type III domain containing 1)
- IKBKG (inhibitor of nuclear factor kappa B kinase regulatory subunit gamma)
- IL17RB (interleukin 17 receptor B)
- IMMT (inner membrane mitochondrial protein)
- ITM2C (integral membrane protein 2C)
- JAK2 (Janus kinase 2)
- JAK3 (Janus kinase 3)
- JPT1 (Jupiter microtubule associated homolog 1)
- KBTBD11 (kelch repeat and BTB domain containing 11)
- KCTD17 (potassium channel tetramerization domain containing 17)
- KCTD18 (potassium channel tetramerization domain containing 18)
- KCTD21 (potassium channel tetramerization domain containing 21)
- KLHL2 (kelch like family member 2)
- KMT2C (lysine methyltransferase 2C)
- LMO4 (LIM domain only 4)
- METAP2 (methionyl aminopeptidase 2)
- MGST1 (microsomal glutathione S-transferase 1)
- MRPL57 (mitochondrial ribosomal protein L57)
- MSLN (mesothelin)
- MT1X (metallothionein 1X)
- MTFR1L (mitochondrial fission regulator 1 like)
- N4BP2L2 (NEDD4 binding protein 2 like 2)
- NAA38 (N-alpha-acetyltransferase 38, NatC auxiliary subunit)
- NAGPA (N-acetylglucosamine-1-phosphodiester alpha-N-acetylglucosaminidase)
- NFYA (nuclear transcription factor Y subunit alpha)
- NOMO1 (NODAL modulator 1)
- NPEPL1 (aminopeptidase like 1)
- ONECUT3 (one cut homeobox 3)
- ORC3 (origin recognition complex subunit 3)
- PACRGL (parkin coregulated like)
- PARD6A (par-6 family cell polarity regulator alpha)
- PARPBP (PARP1 binding protein)
- PCSK9 (proprotein convertase subtilisin/kexin type 9)
- PIGW (phosphatidylinositol glycan anchor biosynthesis class W)
- PJA1 (praja ring finger ubiquitin ligase 1)
- PLEKHG2 (pleckstrin homology and RhoGEF domain containing G2)
- PPP1R2B (PPP1R2 family member B)
- PRF1 (perforin 1)
- PRKAA2 (protein kinase AMP-activated catalytic subunit alpha 2)
- PRSS12 (serine protease 12)
- PTPDC1 (protein tyrosine phosphatase domain containing 1)
- QSOX1 (quiescin sulfhydryl oxidase 1)
- QTGAL (queuosine-tRNA galactosyltransferase)
- RAB22A (RAB22A, member RAS oncogene family)
- RAB27B (RAB27B, member RAS oncogene family)
- RMDN2 (regulator of microtubule dynamics 2)
- RNF41 (ring finger protein 41)
- RNFT2 (ring finger protein, transmembrane 2)
- RUBCN (rubicon autophagy regulator)
- S100A6 (S100 calcium binding protein A6)
- SAXO6 (stabilizer of axonemal microtubules 6)
- SBSN (suprabasin)
- SELENOH (selenoprotein H)
- SELENOK (selenoprotein K)
- SELENOS (selenoprotein S)
- SELENOW (selenoprotein W)
- SEMA4G (semaphorin 4G)
- SERF2 (small EDRK-rich factor 2)
- SHANK2 (SH3 and multiple ankyrin repeat domains 2)
- SKP1 (S-phase kinase associated protein 1)
- SLC25A52 (solute carrier family 25 member 52)
- SLC41A2 (solute carrier family 41 member 2)
- SNX11 (sorting nexin 11)
- SPOP (speckle type BTB/POZ protein)
- STYK1 (STY kinase 1)
- TC2N (tandem C2 domains, nuclear)
- TFAP4 (transcription factor AP-4)
- TFPI (tissue factor pathway inhibitor)
- TGFB1I1 (transforming growth factor beta 1 induced transcript 1)
- TIMM9 (translocase of inner mitochondrial membrane 9)
- TLE2 (TLE family member 2, transcriptional corepressor)
- TMC4 (transmembrane channel like 4)
- TMEM179B (transmembrane protein 179B)
- TMEM208 (transmembrane protein 208)
- TNNC2 (troponin C2, fast skeletal type)
- TPM3 (tropomyosin 3)
- TPM4 (tropomyosin 4)
- TSKU (tsukushi, small leucine rich proteoglycan)
- TTPA (alpha tocopherol transfer protein)
- TUB (TUB bipartite transcription factor)
- TWSG1 (twisted gastrulation BMP signaling modulator 1)
- TXNRD1 (thioredoxin reductase 1)
- UPRT (uracil phosphoribosyltransferase homolog)
- USP53 (ubiquitin specific peptidase 53)
- UST (uronyl 2-sulfotransferase)
- VAV1 (vav guanine nucleotide exchange factor 1)
- WSB1 (WD repeat and SOCS box containing 1)
- YAP1 (Yes1 associated transcriptional regulator)
- YWHAZ (tyrosine 3-monooxygenase/tryptophan 5-monooxygenase activation protein zeta)
- ZBTB44 (zinc finger and BTB domain containing 44)
- ZFP1 (ZFP1 zinc finger protein)
- ZNF114 (zinc finger protein 114)
- ZNF189 (zinc finger protein 189)
- ZNF275 (zinc finger protein 275)
- ZNF280B (zinc finger protein 280B)
- ZNF281 (zinc finger protein 281)
- ZNF580 (zinc finger protein 580)
- ZNF696 (zinc finger protein 696)
- ZNF805 (zinc finger protein 805)
- ZSCAN25 (zinc finger and SCAN domain containing 25)
- ZSCAN5A (zinc finger and SCAN domain containing 5A)
- ZXDC (ZXD family zinc finger C)

Set: CHEMBL2431803
